CPC006 HEPG2 6H-bibr1532-80.0
Homo sapiens, Enrichr library LINCS L1000 Chem Pert

Set type: genes differentially expressed after treatment with a drug or compound
Resource: https://clue.io/

Up-regulated or higher (43):
- KLHL20 (kelch like family member 20)
- DKFZP434A062 (uncharacterized LOC26102)
- CPD (carboxypeptidase D)
- MPP3 (MAGUK p55 scaffold protein 3)
- CD36 (CD36 molecule (CD36 blood group))
- APOE (apolipoprotein E)
- KRT31 (keratin 31)
- DDX31 (DEAD-box helicase 31)
- INF2 (inverted formin 2)
- CHAC1 (ChaC glutathione specific gamma-glutamylcyclotransferase 1)
- DCAF11 (DDB1 and CUL4 associated factor 11)
- CCDC30 (coiled-coil domain containing 30)
- HUNK (hormonally up-regulated Neu-associated kinase)
- ARIH1 (ariadne RBR E3 ubiquitin protein ligase 1)
- SHTN1 (shootin 1)
- ADH5 (alcohol dehydrogenase 5 (class III), chi polypeptide)
- JMJD7 (jumonji domain containing 7)
- HEATR1 (HEAT repeat containing 1)
- UBE3C (ubiquitin protein ligase E3C)
- ZNF821 (zinc finger protein 821)
- SLC25A13 (solute carrier family 25 member 13)
- DTL (denticleless E3 ubiquitin protein ligase adapter)
- DYNLT3 (dynein light chain Tctex-type 3)
- ERG (ETS transcription factor ERG)
- APBA1 (amyloid beta precursor protein binding family A member 1)
- NPR1 (natriuretic peptide receptor 1)
- CBLL1 (Cbl proto-oncogene like 1)
- TBC1D1 (TBC1 domain family member 1)
- SYTL2 (synaptotagmin like 2)
- IGF1R (insulin like growth factor 1 receptor)
- HUS1 (HUS1 checkpoint clamp component)
- FSD1 (fibronectin type III and SPRY domain containing 1)
- ECPAS (Ecm29 proteasome adaptor and scaffold)
- COIL (coilin)
- FERMT2 (FERM domain containing kindlin 2)
- RPAP1 (RNA polymerase II associated protein 1)
- NRG1 (neuregulin 1)
- CORO1A (coronin 1A)
- PSORS1C2 (psoriasis susceptibility 1 candidate 2)
- SLC5A6 (solute carrier family 5 member 6)
- CDH3 (cadherin 3)
- GK2 (glycerol kinase 2)
- MVB12B (multivesicular body subunit 12B)

Down-regulated or lower (33):
- ABHD5 (abhydrolase domain containing 5, lysophosphatidic acid acyltransferase)
- ACTB (actin beta)
- ADAMTS2 (ADAM metallopeptidase with thrombospondin type 1 motif 2)
- AHCYL2 (adenosylhomocysteinase like 2)
- ARID1A (AT-rich interaction domain 1A)
- ARRB2 (arrestin beta 2)
- ATF4 (activating transcription factor 4)
- ATG9A (autophagy related 9A)
- AVL9 (AVL9 cell migration associated)
- BABAM2 (BRISC and BRCA1 A complex member 2)
- BAHD1 (bromo adjacent homology domain containing 1)
- BCAT1 (branched chain amino acid transaminase 1)
- BCLAF1 (BCL2 associated transcription factor 1)
- BEND5 (BEN domain containing 5)
- BTC (betacellulin)
- BUB1 (BUB1 mitotic checkpoint serine/threonine kinase)
- CCDC25 (coiled-coil domain containing 25)
- CCL5 (C-C motif chemokine ligand 5)
- CD33 (CD33 molecule)
- CREB3L1 (cAMP responsive element binding protein 3 like 1)
- DAXX (death domain associated protein)
- DCTN5 (dynactin subunit 5)
- DLGAP1 (DLG associated protein 1)
- EHMT1 (euchromatic histone lysine methyltransferase 1)
- ESS2 (ess-2 spliceosome associated protein)
- GINS2 (GINS complex subunit 2)
- GOLGB1 (golgin B1)
- HOXA6 (homeobox A6)
- HPCAL4 (hippocalcin like 4)
- IFNA2 (interferon alpha 2)
- KRIT1 (KRIT1 ankyrin repeat containing)
- NXT1 (nuclear transport factor 2 like export factor 1)
- ZNF287 (zinc finger protein 287)
